Set: NEUROG3 OE MOUSE GSE3653 CREEDSID GENE 2289
Species: Mus musculus
Database: Enrichr library TF Perturbations Followed by Expression
Study: GSE3653
Set type: genes differentially expressed after knockdown, knockout, mutation or overexpression of the named gene
Resource: http://www.ncbi.nlm.nih.gov/geo/

Up-regulated or higher (209):
Gmnn, Syce2, Eif1b, Pgam1, Cks1b, Mtch1, Rpl8, Cd24a, Rps8, Cldn7, Stx3, Psmc4, Snrpg, Jpt1, Eif3i, Aldoa, Slc25a3, Rpn1, Cdk4, Cdh1, Fscn1, Uqcrc2, Psme2, Gar1, Rpl36,
Rps13, Rpl27, Rnps1, Rpl23a, Fkbp3, Tma7, Rps12, Ubald2, Tomm6, Hmgn1, Eif3f, Ddx39a, Pcbp1, Rps10, Snrpb, Cct5, Cdca5, Fabp5, Srrm2, Ldhb, Ran, Pgd, Rpsa, Sycp3, Tuba1a,
Map1lc3a, Prdx2, Rpl36a, Acot13, Ywhab, Plp2, Uqcrh, Rps24, Ppib, Hadh, Prmt1, Phb2, Tomm20, Rack1, Snhg4, Tmem234, Polr2k, Hnrnpa0, Rpl39, Chmp4b, Lin28a, Laptm4b, Rps7, Rpl14, Hmgn5,
Rps27a, Tuba1b, Fasn, Ldha, Nutf2, Swi5, Tkt, Rbpms2, Hnrnpa2b1, Abracl, Btf3, Flnb, Naa20, Eif3k, Calr, Meg3, Atp6v0d1, Gja1, Tpi1, Marcks, Cbr3, Snrpf, Igfbp2, MT2A, Rpl10,
Gstp1, Rps23, Atp5pf, Nherf1, Snhg6, Blmh, Akr1a1, Tpm4, Gnas, Sod1, Vbp1, Ctsl, Pdap1, Bst2, Ddit4, Rps4x, Rps3, Pcbp2, Pomp, Rpl3, Fnta, Pgk1, Rbm3, Cox7a2l, Gga2,
Tead2, Fus, Tuba4a, Rps20, Rps25, Rpl10a, Hmgb2, Rab9, Clk1, Snrpe, Ndufb10, Eef1b2, Otx2, Rps21, Cdk1, Eif1, Pkm, Atp5mc3, Hmgcs1, Sem1, Rps18, Cfl1, Atp6v1g1, Cstb, Cbx3,
Pim2, Pcbp4, Rbbp7, Naca, Psme1, Hspa8, Nt5dc2, Nhp2, Cdc123, Bex3, Rps29, Mdh2, Rpl21, Rpl35, Taf10, Apoe, Mcm7, Eef2, Tbrg1, Bnip3, Rpl13a, Taldo1, Klhdc3, Ddx17, Ndufa1,
Rps19, Malat1, Cox6b1, Ddx1, Cdk2ap1, Krt18, Gnai2, Glrx3, Eif4h, Park7, Hnrnpdl, Tceal8, Idh3g, Pebp1, Pigq, Psma7, Slc2a1, Cnbp, Mdk, Luc7l3, Rplp0, Bex4, Aldh9a1, Dnmt3b, Rps15a,
Prom1, Prelid1, Trh, Sumo1, Serbp1, Pycr2, Rplp1, Pgrmc1, Mrfap1

Down-regulated or lower (305):
Ndufb4, Eif5, Hnrnpf, Slc3a2, Faf1, Eef1a1, Cct2, Rpl23, Ooep, Tubb2b, Srsf1, Ywhaq, G3bp2, Rps15, Actr3, Hspd1, Nop10, Qdpr, Bzw1, RPS4XP3, Cul4b, Sars1, Get3, Cripto, Pdha1,
Ubc, Psma2, Hnrnpab, Morc1, Nanog, Rpl28, Cdc5l, Eif4b, Tmsb10, Ctnnal1, ADSS, Paics, Nup205, Ctnnb1, Tet2, Ube2s, Acot9, Eif5a, Arhgap11a, Eras, Tmed2, Tmsb4x, Polr2m, Msh6, Usp7,
Fn1, Manba, Rps11, Pcna, Capza1, Uchl3, Mtf2, Gapdh, Mlf2, Stmn2, Ptma, Gng3, Slc2a3, Psmd1, Ruvbl2, Matr3, Snx2, Ubr5, Ppp1cc, Cox4i1, Psmb7, Snrpa1, Rps28, Impdh2, Psmd14,
Tcp1, Tns3, Rrm2, Mars1, Noct, Higd2a, Ifitm1, Gspt1, Mapk1ip1l, Rpl26, Akap12, Mrps18b, Gab1, Ipo7, Rps6ka6, Lgals1, Tars1, Gart, Hspe1, Nckap1, Bex1, Pabpc1, Brix1, Snrpd2, Ranbp1,
Parp1, Ube2c, Eif3a, Lars1, Dars1, Rab5a, H3f3b, Rpl24, Eif1, Nme2, Fbxo15, Sfpq, L1td1, Mtm1, Rbpj, Chchd10, Mcm4, H2az1, Upp1, Ppp4c, Rps14, Actb, Npm1, Hsph1, Srsf5,
Egr1, Trip12, Nars1, Rpl11, Lefty1, Arl6ip1, Erh, Morf4l1, Phlda2, Smc3, Slc29a1, Rpl19, Snu13, Cep55, Trim28, Myl12a, Mreg, Ctbp2, Etv5, Top2a, Hnrnpu, Mrpl45, Atp11b, Sinhcaf, Tex10,
Hnrnph1, Rsl24d1, Ccnb1, Snrpd3, Mthfd2, Mid1, Dnmt3l, Klf2, Timm23, Adnp, Psmd2, Hspb1, Eed, Psph, Csde1, Ppia, Gars1, Ptges3, Rps2, Gpx4, Hnrnpa1, Jarid2, Rpl35a, Hax1, Tcea1,
Rpl38, Klf5, Eif3b, Atp5f1a, Morf4l2, Emg1, Rpl32, Snhg3, Ash2l, Slc25a4, S100a6, Rpl9, Zwilch, Sp1, Cfdp1, Eif2s2, Prps1, Uqcrb, Nufip2, Bsg, Socs3, Mycn, Ccna2, Uqcrc1, Sgk1,
Ckb, Cox5b, Prpf8, Sumo2, Jade1, Hsp90b1, Nid2, Canx, Nasp, Nucleolin, Dppa2, Xpot, Hsp90ab1, Cth, Ifitm2, Rpl36al, Tdh, Atp5f1b, Spp1, Cd9, Oaz1, Myl6, Smarca5, Uri1, Hat1,
Banf1, Amd1, Ddx3x, Psat1, Nsun2, Psmc6, Cops2, Cct6a, Iars1, Hspa9, Mettl5, Rars1, Lap3, Psmd8, Nedd4, Qrich1, Eef1e1, Sox2, Rpl37a, Eif4a1, Psmb5, Hmces, Naa15, Rif1, Csnk1a1,
Xpo1, Ifitm3, Chchd2, Cltc, Klhl13, Zfp42, Hk2, Pum1, Hmgb1, Slc25a5, Ube2a, Rpl12, Sulf2, Hsp90aa1, Rps26, Wdr1, Sparc, Ivns1abp, Mcm5, Eif3d, Eif4e, Tet1, Actg1, Pfn1, Tomm40,
Rpl27a, Pou5f1, Sap30, Mrpl24, Gcsh, Arf6, Cox5a, Usp1, Set, Cacybp, Vim, Actn4, Rpa1, Gpx1, Ipo5, S100a11, Tipin, Caprin1, Enah, Psma4, Got1, Rsl1d1, Sp3, Rpl7a, Eif4a2,
Rpl41, Rpl39l, Uba52, Phc1, Asns
